Gene set: Fingolimod
Species: Homo sapiens
Database: Enrichr library LINCS L1000 Chem Pert Consensus Sigs
Set type: genes differentially expressed after treatment with a drug or compound
Resource: https://maayanlab.cloud/sigcom-lincs/#/Download

Up-regulated or higher (239):
ABCA5, ABLIM1, ACAT2, ACTA2, ADAM10, ADGRL2, ALCAM, ALOX15B, ANO1, ANXA1, ANXA2, APBB2, AQP9, ARHGDIB, ARMCX1, ASPM, ASS1, ATP10B, ATP5MC2, ATXN1, BAALC, BARD1, BCAT1, BHLHE41, BICD1,
BID, BMP4, BMP7, CALML5, CANX, CAPN2, CASP2, CAST, CCL20, CD200, CD55, CDC25B, CEACAM1, CEACAM5, CEMIP, CHD9, CHST1, CIAO3, CLCA4, CLDN8, CLEC11A, CLIC3, COG7, COL10A1, COL5A2,
COLEC11, CRABP1, CRABP2, CREB1, CRIP1, CRYBG1, CST1, CYB5R2, DAAM1, DBI, DENND1B, DKK1, DMXL1, DNM1L, DOK5, DPP4, DPYD, DTX4, DUOX2, ECM2, EDN3, EGR2, ELF5, ELOVL6, EMP2,
ENC1, EPHA4, EXPH5, EYA2, FAM111A, FASN, FBL, FDFT1, FDPS, FRMD4B, FXYD3, GABRP, GALNT6, GALNT7, GNAS, GNE, GOLGA8H, GPX2, HBB, HEY1, HMGCR, HMGCS1, HOPX, HPGD, HSD11B1,
HSPA8, IDI1, IFI16, IFI27, IFIH1, IKBKE, IL1R1, IL1RN, IL20RA, INHBA, INSIG1, IRAK3, JADE3, JCAD, KAZN, KIF14, KLHDC8A, KLK10, KLK11, KLK6, KLK7, KLK8, KRT23, LAMP3, LAMP5,
LCN2, LGALS1, LMNB1, LPAR6, LRP8, LSM5, LY75, MAST2, MDK, MID1, MME, MMP7, MPZL2, MSANTD2, MSH2, MSLN, MSMO1, MTUS1, MX1, MYBL1, NAB1, NCALD, NDP, NEBL, NEDD9,
NEK7, NFATC3, NFKB2, NMI, NRIP1, NSDHL, NUSAP1, OAS2, OXA1L, PHLDA1, PIK3C2B, PKP2, PLCB1, PLXNA1, PNPLA3, POSTN, PPARG, PPP1R13B, PSD3, PTGER2, PTPRE, PTX3, RAB15, RAPGEF5, RASA1,
RASGRP1, RBMS1, RBP1, RECK, RFTN1, RGS4, RHBDF1, RHOBTB3, RIN2, RNF128, ROBO1, RUFY3, RUNX1, S100A12, S100A8, S100A9, SASH1, SC5D, SCD, SCGB1D2, SCGB2A1, SEL1L, SERPINA1, SERPINB2, SGK1,
SIRPA, SLC25A46, SLC25A6, SLC2A10, SLC4A4, SLC6A14, SMAD1, SMYD2, SNRPE, SORL1, SPINT1, SQLE, SRPX2, SSPN, ST3GAL6, STAP2, SULF1, TACSTD2, TCIM, THBS2, TIMM9, TMEM123, TMEM204, TMPRSS4, TMX4,
TNFRSF21, TNFSF10, TNFSF4, TRAF5, TRIB2, TRIM29, TSPYL5, UCHL1, UXT, VLDLR, VTCN1, WNT5A, ZIC1, ZNF185

Down-regulated or lower (248):
HMGN3, LAMB1, SEL1L3, TGFB1, LTBP3, GZMB, CD163, PFKL, SELENOW, ANKRD10, SLC3A2, FGFR3, PPOX, BLNK, ARHGEF10, RAMP1, ITM2A, REEP5, IGFBP4, CXCL13, TSPAN13, DRAP1, EFHD1, CD151, KDELR1,
QDPR, C2CD5, ABHD14A, NSMF, PAK1, RRP12, CTSL, C1S, ADAMDEC1, PLD3, PTGDS, NDRG1, CCS, CBX6, AXL, HSPB6, CRISPLD2, COQ8A, HDC, TGFBR2, SERPING1, CXCL12, CXCL9, MTCL1, FAM13A,
ELN, ADAMTS1, ABCG1, GNAI1, SERPINE2, FXYD2, GADD45A, CSF1R, SMTN, AOC3, PROCR, SLIT2, CTSC, GUK1, HSD17B8, CAV1, TPSB2, GRINA, PRKCZ, PLTP, RAD51C, ENO3, FAM162A, CDKN1C, TOB1,
ITGAE, MLF1, HBZ, PDE4D, SFRP1, TES, C1QB, DNMT3B, GBP2, GZMK, ENPP2, PSAP, TSPAN4, TPSAB1, PTP4A3, CDIPT, ODC1, PERP, ABCC10, SPARCL1, CA2, PNMA1, ARPP19, SAT1, GRPEL1,
MRPS2, FOXF1, PRKCB, GNG11, FAM117A, MYOT, FSTL3, SETBP1, CKB, IRF8, MAP7, PRKAB1, USP7, SELENOP, CLEC3B, TFF1, GSN, VCAM1, CYFIP2, ACTC1, SERPINE1, HBQ1, TNFRSF17, HMOX1, TUBA4A,
C1R, KLF5, DSP, TOX3, GRB14, PFN2, RNF10, LAMA5, ACTA1, COL18A1, RHOF, MXD4, SGCB, REEP1, EPCAM, TNXB, CBX7, BUD23, TXNIP, GAL, SESN1, PDK4, STOM, GEM, BSG,
HLA-DMB, CD8A, LRPAP1, HMGN5, SLC39A14, TGFBI, DNAJB2, UBE2M, DES, DLD, COL4A6, DNAJC12, GPM6B, TNC, EHBP1L1, ADCY3, PGGHG, IL2RB, CCL18, SIK1, HSPB8, SLC7A5, POLG2, PTP4A1, EHMT2,
XK, OAZ2, SLC29A1, WDR1, CCL19, SIRT3, BEX1, COL4A2, UAP1, HEXA, MFAP4, DNPH1, CHPT1, BIK, BAG2, TSPYL2, P2RY14, SLC3A1, HSPA4L, ECI2, MGAT4B, PIM2, SPINT2, BAD, SPP1,
EIF1AY, AKAP8L, C1QA, TIMM22, SAMSN1, CA12, DBN1, CD81, EMP3, ACKR1, KANK2, HLA-DQB1, CAVIN1, INPP5A, CPA3, AGBL5, SNX10, CLC, COL4A5, CD320, IGHMBP2, GZMA, DNASE2, SERPINI1, CDKN1A,
CLU, APOE, GPX3, HLTF, PFKM, ELL2, CLGN, MET, FECH, YME1L1, AMDHD2, CXCL11, LTBP1, SHTN1, FUCA1, PAEP, GNA11, LAP3, PDE2A, PRG2, PMP22, ID1, TNNT1
